Organism: Homo sapiens
Source: Harmonizome dataset Tahoe Therapeutics Tahoe 100M Perturbation Atlas
Set type: drug perturbation
Association: gene-drug perturbation associations by differential expression of gene following drug perturbation
Measurement: gene expression by RNA-seq

Increased expression (100):
- PEG10 (paternally expressed 10)
- IMMP2L (inner mitochondrial membrane peptidase subunit 2)
- GPC3 (glypican 3)
- SEMA3C (semaphorin 3C)
- HDAC9 (histone deacetylase 9)
- TRIO (trio Rho guanine nucleotide exchange factor)
- CDH6 (cadherin 6)
- SYT1 (synaptotagmin 1)
- RASAL2 (RAS protein activator like 2)
- TENM2 (teneurin transmembrane protein 2)
- HCN1 (hyperpolarization activated cyclic nucleotide gated potassium channel 1)
- ZFAND3 (zinc finger AN1-type containing 3)
- ZNF292 (zinc finger protein 292)
- PRKDC (protein kinase, DNA-activated, catalytic subunit)
- APP (amyloid beta precursor protein)
- ANKRD33B (ankyrin repeat domain 33B)
- HSPD1 (heat shock protein family D (Hsp60) member 1)
- BACH2 (BACH transcriptional regulator 2)
- ENAH (ENAH actin regulator)
- PPP1R12A (protein phosphatase 1 regulatory subunit 12A)
- RERE (arginine-glutamic acid dipeptide repeats)
- IGF1R (insulin like growth factor 1 receptor)
- TRA2A (transformer 2 alpha homolog)
- SLIT2 (slit guidance ligand 2)
- DYRK1A (dual specificity tyrosine phosphorylation regulated kinase 1A)
- ADGRL2 (adhesion G protein-coupled receptor L2)
- PGAP1 (post-GPI attachment to proteins inositol deacylase 1)
- RAPGEF2 (Rap guanine nucleotide exchange factor 2)
- HSPA5 (heat shock protein family A (Hsp70) member 5)
- SAMD4A (sterile alpha motif domain containing 4A)
- ZNF217 (zinc finger protein 217)
- CDH10 (cadherin 10)
- CDC73 (cell division cycle 73)
- PABPC1 (poly(A) binding protein cytoplasmic 1)
- HNRNPU (heterogeneous nuclear ribonucleoprotein U)
- EEF2 (eukaryotic translation elongation factor 2)
- TTC28 (tetratricopeptide repeat domain 28)
- ZEB2 (zinc finger E-box binding homeobox 2)
- DST (dystonin)
- FUBP1 (far upstream element binding protein 1)
- PLEKHG1 (pleckstrin homology and RhoGEF domain containing G1)
- TRPS1 (transcriptional repressor GATA binding 1)
- EPRS1 (glutamyl-prolyl-tRNA synthetase 1)
- TAS2R14 (taste 2 receptor member 14)
- NRG1 (neuregulin 1)
- FOXO1 (forkhead box O1)
- RBM20 (RNA binding motif protein 20)
- PCLO (piccolo presynaptic cytomatrix protein)
- ADGRL3 (adhesion G protein-coupled receptor L3)
- PDE3A (phosphodiesterase 3A)
- DDAH1 (dimethylarginine dimethylaminohydrolase 1)
- NCOA2 (nuclear receptor coactivator 2)
- CCN2 (cellular communication network factor 2)
- ZC3H13 (zinc finger CCCH-type containing 13)
- PLPP1 (phospholipid phosphatase 1)
- RFPL4B (ret finger protein like 4B)
- PUM1 (pumilio RNA binding family member 1)
- SMG1 (SMG1 nonsense mediated mRNA decay associated PI3K related kinase)
- HS3ST5 (heparan sulfate-glucosamine 3-sulfotransferase 5)
- ZSWIM6 (zinc finger SWIM-type containing 6)
- MRPS30 (mitochondrial ribosomal protein S30)
- FBXO11 (F-box protein 11)
- EPB41L3 (erythrocyte membrane protein band 4.1 like 3)
- TSC22D2 (TSC22 domain family member 2)
- FNDC3B (fibronectin type III domain containing 3B)
- CDH19 (cadherin 19)
- USP25 (ubiquitin specific peptidase 25)
- UTRN (utrophin)
- TMSB4X (thymosin beta 4 X-linked)
- OSBPL10 (oxysterol binding protein like 10)
- MTCL1 (microtubule crosslinking factor 1)
- CPA6 (carboxypeptidase A6)
- MED13L (mediator complex subunit 13L)
- COL5A2 (collagen type V alpha 2 chain)
- THBS1 (thrombospondin 1)
- SUPT5H (SPT5 homolog, DSIF elongation factor subunit)
- ATRX (ATRX chromatin remodeler)
- ZNF146 (zinc finger protein 146)
- DOCK5 (dedicator of cytokinesis 5)
- NEBL (nebulette)
- RBM28 (RNA binding motif protein 28)
- MKI67 (marker of proliferation Ki-67)
- ITSN2 (intersectin 2)
- FOXP2 (forkhead box P2)
- LIN28B (lin-28 RNA binding posttranscriptional regulator B)
- TMEM64 (transmembrane protein 64)
- HP1BP3 (heterochromatin protein 1 binding protein 3)
- ARID1B (AT-rich interaction domain 1B)
- YARS1 (tyrosyl-tRNA synthetase 1)
- MAP4K4 (mitogen-activated protein kinase kinase kinase kinase 4)
- MTF2 (metal response element binding transcription factor 2)
- USP15 (ubiquitin specific peptidase 15)
- SMG7 (SMG7 nonsense mediated mRNA decay factor)
- STAG2 (STAG2 cohesin complex component)
- ADGRV1 (adhesion G protein-coupled receptor V1)
- EEF1A1 (eukaryotic translation elongation factor 1 alpha 1)
- PLK2 (polo like kinase 2)
- MKLN1 (muskelin 1)
- MED12L (mediator complex subunit 12L)
- ABL2 (ABL proto-oncogene 2, non-receptor tyrosine kinase)

Decreased expression (100):
TMSB10, VIM, PTMA, CADM2, GAPDH, CTNNA3, RPL35A, COL11A1, RPS8, RPLP1, RPS6, UACA, MDK, RPS16, RPL11, HSP90B1, RPL23, RPL19, ITGAV, RPL31, RPL5, FTL, P4HA1, RPS21, RPS25,
MEIS2, WSB1, ERO1A, PARD3B, CBX3, RPS13, NDRG1, NUCKS1, DCBLD2, MRPS6, HSPB1, TAX1BP1, MARCKS, S100A9, NR2F1, TPT1, PPDPF, RPL34, THOC2, RPL12, RPS12, PRRC2C, NAMPT, NPEPPS, S100A10,
MAP3K2, PFN1, RPS19, RPL36A, SERF2, RPLP0, SNX6, SMYD3, MAP1LC3B, B2M, RPLP2, PBX3, DEK, KHDRBS1, RAD51B, KPNB1, RALGAPA1, NACA, RPL28, DPYD, PRTG, ASTN2, RPL8, TOX, TPM4,
PARD3, MYO9B, FN1, FTH1, MYL12B, KCTD16, PKM, TANC2, UQCRB, SMIM44, RPL36, P4HB, PNRC1, RTN4, PDIA3, RPS14, PCDH9, SLC2A3, BBX, SIPA1L3, RPS11, CNRIP1, DPPA4, IGF2BP2, RAB6A

Gene list: AT7519_NCI-H661
AT7519 perturbation in NCI-H661 cell line (Tahoe Therapeutics)
